Organism: Homo sapiens
Source: Enrichr library LINCS L1000 Chem Pert
Set type: genes differentially expressed after treatment with a drug or compound
Resource: https://clue.io/

Up-regulated or higher (82):
ACTG1, ADH5, ALDH3A2, ALMS1, AMDHD2, AOX1, AP3B1, APBA3, APEH, APOE, APOOL, ASCL1, ATN1, ATP9A, ATXN10, B4GALT1, BBIP1, BHLHE40, C2CD5, C5, CBLL1, CD47, CDC40, CEP68, CLCNKB,
CLU, CMPK1, COL8A1, CPNE3, CREBBP, CYP1A2, DCAF11, DENND3, DHRS2, DNAH17, DNAJC15, DPYD, DSE, DTX3, DUSP26, DYNLL1, ENSA, EPN2, EZH1, FAM135A, FBXO11, FBXO24, FOXG1, GADD45B, GAR1,
GART, GHR, GRIN1, GRN, H1-10, HDC, HHEX, HUS1, INF2, INPP5B, ITGA8, KAT8, KRT31, LMO4, MIA2, MRPS2, NOSIP, PKP3, PROS1, PRPH, PRRC2A, SIGLEC7, SMAD3, SNCA, STAMBP,
SUSD4, UFM1, WIPI1, XPNPEP2, ZWILCH, ZXDB, ZXDC

Down-regulated or lower (32):
- ADCK2 (aarF domain containing kinase 2)
- ATP2B4 (ATPase plasma membrane Ca2+ transporting 4)
- ATP6V1D (ATPase H+ transporting V1 subunit D)
- CCNB1 (cyclin B1)
- CEP85 (centrosomal protein 85)
- DECR2 (2,4-dienoyl-CoA reductase 2)
- DTNB (dystrobrevin beta)
- GAP43 (growth associated protein 43)
- GFI1B (growth factor independent 1B transcriptional repressor)
- GUCY1A2 (guanylate cyclase 1 soluble subunit alpha 2)
- IL13RA1 (interleukin 13 receptor subunit alpha 1)
- ILK (integrin linked kinase)
- INTS3 (integrator complex subunit 3)
- ISG20 (interferon stimulated exonuclease gene 20)
- KIFBP (kinesin family binding protein)
- LAMB4 (laminin subunit beta 4)
- NCKAP1 (NCK associated protein 1)
- NUDT21 (nudix hydrolase 21)
- POLR1HASP (POLR1H antisense, pseudogene)
- PPP1R3A (protein phosphatase 1 regulatory subunit 3A)
- RXYLT1 (ribitol xylosyltransferase 1)
- SCRN1 (secernin 1)
- SESN1 (sestrin 1)
- TAFAZZIN (tafazzin, phospholipid-lysophospholipid transacylase)
- TMEM243 (transmembrane protein 243)
- TNIP1 (TNFAIP3 interacting protein 1)
- ZNF839 (zinc finger protein 839)
- ZNF84 (zinc finger protein 84)
- ZNF93 (zinc finger protein 93)
- ZNRF4 (zinc and ring finger 4)
- ZP2 (zona pellucida glycoprotein 2)
- ZRSR2 (zinc finger CCCH-type, RNA binding motif and serine/arginine rich 2)

Set: CPC015 A549 24H-way 170523-10.0
